Gene list: AD-55-HH69_1uM
Species: Homo sapiens
Database: Harmonizome dataset NIBR DRUG-seq U2OS MoA Box Gene Expression Profiles
Description: Dose=1uM, 1,2-Ethanedione, 1,2-bis(2-chlorophenyl)-, Carboxylesterase Inhibitors targeting CES1, CES2, CES3, CES1P1, CES5A (Novartis, 89076)
Link: https://pubchem.ncbi.nlm.nih.gov/compound/89076
Set type: drug perturbation
Association: gene-drug perturbation associations by differential expression of gene following drug perturbation
Measurement: gene expression by RNA-seq

Increased expression (5):
RPS14 UBC C19orf33 NDUFB7 FAU
